NUDCD3
Homo sapiens, Harmonizome dataset CM4AI KOLF21J CRISPRi Gene Perturbation Atlas

NudC domain containing 3. The product of this gene functions to maintain the stability of dynein intermediate chain. Depletion of this gene product results in aggregation and degradation of dynein intermediate chain, mislocalization of the dynein complex from kinetochores, spindle microtubules, and spindle poles, and loss of gamma-tubulin from spindle poles. The protein localizes to the Golgi apparatus during interphase, and levels of the protein increase after the G1/S transition. [provided by RefSeq, Jul 2008] (NCBI Entrez Gene Database, 23386)

Set type: gene perturbation
Association: gene-gene perturbation associations by differential expression of gene A following perturbation of gene B
Measurement: gene expression by RNA-seq

Increased expression (18):
MEX3A, CD47, MINDY2, NPY1R, KIDINS220, ROCK1, ATAD2B, MFHAS1, ORC5, RBCK1, SLC9D1, FBXW10B, RDH11, XIAP, LRRN1, RLF, TPCN1, BMPR2

Decreased expression (83):
- HNRNPA1L3 (heterogeneous nuclear ribonucleoprotein A1 like 3)
- WDR82 (WD repeat domain 82)
- RBM17 (RNA binding motif protein 17)
- GGNBP2 (gametogenetin binding protein 2)
- QPRT (quinolinate phosphoribosyltransferase)
- PIGN (phosphatidylinositol glycan anchor biosynthesis class N)
- NDUFS2 (NADH:ubiquinone oxidoreductase core subunit S2)
- MICAL3 (microtubule associated monooxygenase, calponin and LIM domain containing 3)
- PYCR2 (pyrroline-5-carboxylate reductase 2)
- SEC23B (SEC23 homolog B, COPII component)
- RAB13 (RAB13, member RAS oncogene family)
- ETFB (electron transfer flavoprotein subunit beta)
- NDUFA1 (NADH:ubiquinone oxidoreductase subunit A1)
- FBXO5 (F-box protein 5)
- ORAI3 (ORAI calcium release-activated calcium modulator 3)
- EML1 (EMAP like 1)
- EPB41 (erythrocyte membrane protein band 4.1)
- RCHY1 (ring finger and CHY zinc finger domain containing 1)
- CAPNS1 (calpain small subunit 1)
- MPRIP (myosin phosphatase Rho interacting protein)
- CHORDC1 (cysteine and histidine rich domain containing 1)
- RAB31 (RAB31, member RAS oncogene family)
- IFNGR2 (interferon gamma receptor 2)
- MESD (mesoderm development LRP chaperone)
- NECTIN1 (nectin cell adhesion molecule 1)
- WASHC4 (WASH complex subunit 4)
- VPS26C (VPS26 endosomal protein sorting factor C)
- RBIS (ribosomal biogenesis factor)
- MARCHF6 (membrane associated ring-CH-type finger 6)
- ALDH9A1 (aldehyde dehydrogenase 9 family member A1)
- SPAG7 (sperm associated antigen 7)
- ZNF280C (zinc finger protein 280C)
- CCZ1 (CCZ1 vacuolar protein trafficking and biogenesis associated)
- CDK4 (cyclin dependent kinase 4)
- JAZF1 (JAZF zinc finger 1)
- ZNF22 (zinc finger protein 22)
- PLCB4 (phospholipase C beta 4)
- PCBP3 (poly(rC) binding protein 3)
- CNOT2 (CCR4-NOT transcription complex subunit 2)
- ROMO1 (reactive oxygen species modulator 1)
- PHACTR2 (phosphatase and actin regulator 2)
- MRPL40 (mitochondrial ribosomal protein L40)
- ACOXL (acyl-CoA oxidase like)
- PRKACB (protein kinase cAMP-activated catalytic subunit beta)
- RSAD1 (radical S-adenosyl methionine domain containing 1)
- HSD17B12 (hydroxysteroid 17-beta dehydrogenase 12)
- AGGF1 (angiogenic factor with G-patch and FHA domains 1)
- SC5D (sterol-C5-desaturase)
- FBXO42 (F-box protein 42)
- UGDH (UDP-glucose 6-dehydrogenase)
- GLB1L3 (galactosidase beta 1 like 3)
- ARCN1 (archain 1 coat protein complex I subunit delta)
- PPA2 (inorganic pyrophosphatase 2)
- SLC25A32 (solute carrier family 25 member 32)
- HDDC3 (HD domain containing 3)
- ADSL (adenylosuccinate lyase)
- CCNA2 (cyclin A2)
- C14orf119 (chromosome 14 open reading frame 119)
- MRPS24 (mitochondrial ribosomal protein S24)
- QSOX1 (quiescin sulfhydryl oxidase 1)
- EXOSC3 (exosome component 3)
- DDX27 (DEAD-box helicase 27)
- FAXC (failed axon connections homolog, metaxin like GST domain containing)
- CDK16 (cyclin dependent kinase 16)
- TPR (translocated promoter region, nuclear basket protein)
- CENPI (centromere protein I)
- FLOT1 (flotillin 1)
- GADD45GIP1 (GADD45G interacting protein 1)
- CSTB (cystatin B)
- TCFL5 (transcription factor like 5)
- OTUB1 (OTU deubiquitinase, ubiquitin aldehyde binding 1)
- RNF146 (ring finger protein 146)
- SELENOW (selenoprotein W)
- POLR1D (RNA polymerase I and III subunit D)
- LYRM4 (LYR motif containing 4)
- TBC1D5 (TBC1 domain family member 5)
- DUT (deoxyuridine triphosphatase)
- MOB4 (MOB family member 4, phocein)
- ATRAID (all-trans retinoic acid induced differentiation factor)
- CENPE (centromere protein E)
- PLCB1 (phospholipase C beta 1)
- PKM (pyruvate kinase M1/2)
- ATP6V0B (ATPase H+ transporting V0 subunit b)
